Organism: Homo sapiens
Source: Enrichr library Sciplex Drug Perturbation Signatures 2025
Set type: genes differentially expressed after treatment with a drug or compound
Resource: https://jaspar.elixir.no/

Up-regulated or higher (500):
PARP1, TTC3, BCL2L12, MYH9, UGDH, STX5, AURKA, LRRFIP1, MLLT10, MEIS2, UBC, ATXN2, LRBA, SAMD4B, UST, PPME1, TNRC6A, CHCHD3, VMP1, PNO1, TXNRD1, APPL2, RAB10, SLTM, ANKH,
R3HDM2, SLC6A4, SETD1B, ZNF280C, GIT1, CD2AP, UBB, HIPK2, CLIP4, GRK3, DNAJC1, AKR1E2, SUPT6H, ZFR, CENPO, LSG1, AHCYL1, DIAPH1, DBF4, CUL5, UBL4A, CLPTM1, WDFY3, MARCKS, ADAM10,
RTN3, S100A6, AKR1C3, RNASE12, FRMD5, LRP6, SSRP1, DCBLD2, MGLL, KNOP1, CSNK1D, FBXO5, LRSAM1, POLK, SYNJ2, ACSL3, VGLL4, RASAL2, PSMA7, LIMK2, VAPA, INTS3, SLC35B4, S100A4, CEP55,
ANO6, MGME1, ABTB3, TCF7L2, CENPP, AKAP11, NUMA1, LCMT1, UBTF, RBM15, ARHGAP24, KRT8, MAPRE2, SSBP1, GNB1, BHLHE40, RBM10, RALGAPA2, GSTP1, LARGE1, POLA2, HUWE1, SWAP70, TSEN54, TSPAN6,
RPS23, NCAPD2, CD81, RHOC, CDK1, NRF1, FASN, DESI2, KRT18, PDSS1, WASF1, SUCLG1, GPSM2, NAT8, PLIN4, WNK1, RTRAF, USP12, SRPK1, VWA8, VTI1A, PRDX1, CPLX2, EGLN1, CALU,
MAPK8, FGD4, TACR1, EIF4EBP1, TBC1D8, DDX56, AKR1B10, GCLM, ARHGAP32, LMNA, CEBPZ, DHCR24, KIF5B, DTL, RLIM, MTUS1, RNF13, ATP1B1, GNPDA1, SCLT1, TIMM50, VEZT, PILRB, SFMBT1, TPM2,
FLII, KPNA4, SMG9, ATP1B3, ALDH1A1, LYRM4, MAML3, MAPK6, BIRC6, CEP192, DCAF10, EIF4G1, CUEDC1, NRIP1, ANKRD17, ZRANB3, MBNL1, TRAP1, BPTF, WDR45B, NHLRC3, KCTD3, PDE6D, CCDC88A, NF1,
CEP295, BCL2L13, CENPE, CCNK, ARHGAP35, ATF7IP, FAT1, ANO5, PCDHB16, KIF21A, MRPS27, FADS2, SIDT1, METTL15, XRCC6, RSPO3, ELOB, EREG, TRMT2B, GOLGA4, KIAA0319L, KATNAL2, BRI3BP, CEP85L, SIK3,
AGAP1, AGR2, NSMAF, LPP, SLC37A3, TUBB, STRBP, PRKDC, ARHGEF12, SLC25A21, CD99L2, NDC80, MZT2A, DSTN, SHOC2, MAP4, QSER1, TMEM161A, ERRFI1, PDE4B, GPR75-ASB3, RABEP1, VRK3, BCLAF1, CCNI,
GSE1, ZNF281, SH3D19, DCLK2, AKR1B1, EXOC4, ELF2, CC2D2A, FANCI, CCT7, ZNF217, VPS13A, MUSK, MCM4, CBR1, CCDC138, GIT2, CAMK2G, RAD21, NSRP1, ATP5PD, SLF1, UBE2E2, GABRB3, EIF4B,
CAMK2N1, FAABTP, PTPRJ, ZNF766, COX8A, CYBA, CENPB, DDHD1, IL18, GART, RPL31, SLC9A2, EXOC6B, CEP120, RAB33B, CAPZB, SAMD1, ZWILCH, AKR1C2, COPB2, PDLIM1, NDUFB9, HADHA, UBE2M, ADIPOR2,
ARL15, IPO7, PPM1G, ASPM, KIF2A, HSPD1, ANXA2, CTNNAL1, MED15, SLC39A6, JAZF1, DEK, ZFAND3, MAP4K3, MAP7, VSIR, DNAH14, BAZ1A, LRRC58, FOXJ3, CCT5, TBC1D5, WASF2, RABGAP1L, PLD3,
SH2D4A, CNTN1, INVS, TOM1L2, ARID1A, PSPH, ABCC2, KIAA0586, ACTN4, ZNF407, ADAR, SLC25A17, HELLS, ACACA, DHX15, DPYD, RHOF, PLSCR4, MAP1B, EPN2, CENPV, ARHGEF11, MAGI3, DHX36, TGOLN2,
PAXBP1, DUT, CELSR1, SSH1, TSEN2, ARPC5L, RBPJ, SLC1A5, PLCXD3, UNC13A, RPL6, GSPT1, SEC63, YME1L1, TBC1D4, ARHGDIA, SNRPD2, BBX, ACVR2A, SENP5, HACD3, SIPA1L1, ACAP2, HSP90AA1, CALM1,
PRKAR2A, PHAX, ZNF367, BDP1, PUF60, MKLN1, PROC, SPRED1, FAM120A, TACC2, BRD3, TRIO, DLG1, RPN1, ROCK2, H2AZ2, BAZ1B, TOPBP1, ULK4, PSMD1, ABCC5, PHPT1, PDE4D, JMJD1C, CHD4,
PACSIN2, COPA, CEACAM6, DDX17, BRIP1, PIK3C2A, ADRA1D, LPIN1, CALD1, CEP128, AREG, MCM8, BCAP31, HMGA1, PRKCE, GPR39, ASPH, NFE2L1, CNOT1, GAPDH, POLE2, CENPF, S100A10, BLZF1, IPO5,
PKM, CLSTN1, NOP56, KRIT1, AKAP13, PRP4K, ITM2C, PRKCA, EDEM3, EBF1, TPST1, DGKH, NCAPD3, EML4, DDX24, GPAT3, NUMB, EPB41L4A, COG6, EPS8, KRT4, SCFD2, PA2G4, UBASH3B, HECTD1,
MKI67, MECOM, SLC22A23, PTMS, ANKRD11, PRKCI, FRYL, TFCP2, CTNNA1, ZZEF1, KDELR2, YWHAB, HNRNPA2B1, CACNA1D, LPCAT3, KDELR1, RRBP1, SLC10A7, DMXL1, KPNA3, FMN1, SEL1L, ORAI2, IRF2BP2, U2SURP,
PPP1R12A, CUL1, FAM111A, CAV1, POTEF, PBRM1, SRGAP2, NKTR, NR3C1, NEIL3, TANGO6, PLCH1, KAT6A, NME4, RSL1D1, MNT, ANLN, UBE2K, RPS6, FAM168A, PPP3CA, IGF1R, ICE1, GAN, NRCAM,
SSH2, SBNO1, PALS2, EPN1, SERPINE2, ANAPC10, RNF130, WWTR1, ABLIM1, STX8, FTH1, GLRX3, PPP2R2C, RBL1, PTPN4, DHX29, NPAS2, G2E3, MAP3K20, FARP2, ANXA7, DMXL2, CDH2, RNASEH1, ECT2

Down-regulated or lower (500):
TTLL10 PELP1 SMURF2 DNM1 HDLBP CCDC91 EZR CNTNAP3B PPP1R13B WAC BTBD9 SUPT3H ZNF652 THSD7A SNX24 STAU1 KIAA1958 PRNP RSF1 PDLIM5 SLC17A5 SRPK2 MYO1E RPS14 UGGT2
PHF21A MZF1 CMSS1 MPP3 AP1S3 QRICH1 ZNRF3 KANK1 ASH1L AP2A2 TBCB SCN8A PCBD2 CSTPP1 WWOX IGF2BP2 MARK2 AKT3 AK1 SGMS1 LDAH SAMD4A UBQLN1 SPG11 ARID4B
OGA CLDN2 FKBP10 APBB2 ANKRD44 UHMK1 RNF38 CAPNS1 MLXIP VKORC1L1 ACYP2 FBXO11 BAIAP2L1 LITAF FHIT CLYBL BIN3 SESTD1 PIGO SLC39A11 SDCCAG8 LONP2 ITGA3 EIF1 NCOA2
FARS2 SMARCAD1 TAF15 RPN2 RNF115 MARCHF7 YLPM1 R3HDM1 VCL HEATR5B NIBAN2 ACTG1 PPM1B RPLP1 NEDD4 ZSWIM6 NRG1 ABR RPL19 SMG6 DDX46 ANTXR1 ATP5MC1 SLC35D4 PLCB4
PTGR1 SMIM14 PLEKHA7 PLEC STAT3 MUC5AC MAML2 USP48 PARK7 DHRS3 FUCA2 RAB22A RIOK3 MYADM SINHCAF ETF1 TMC5 CCT3 STOX2 GOLM1 CMTM8 GANAB SP3 RBM39 USP34
WWC1 KIFC3 AKAP10 GMDS RPS8 PPP4R3B ELF3 CFH MAGT1 URI1 TCF7L1 ITFG1 GPC6 FCHSD2 RNPS1 CSGALNACT1 NFAT5 CALR TRIM28 ASAP1 SLC22A3 SHLD1 HSF1 BRWD3 PCLO
MLLT3 OSBPL8 PLAA PAPPA PDE3A RNF213 RPS11 SDF2 GNG12 MLPH EPB41L1 SMCHD1 CBFB ATOSA SLC4A7 ZNF638 PCCA RPL4 IQGAP1 BICC1 ANKS3 ATP6V0A2 SCFD1 FNDC3B CDK19
N4BP2L2 ARHGAP26 IER3 SLC41A2 MBOAT7 SAP30BP LIMCH1 YIPF5 HM13 ABI2 MACF1 MSRB3 ATP11A UBE4B FLNA CD46 PDE1C CTSD PABPC1 SLC7A11 TRPM7 SLC9A7 PDXK KIAA0319 LRMDA
FN1 CANX PROCR TRIM56 BLTP2 CDC42BPA INPP4B RUSC2 WIPF1 SPINT2 RPS19 ARB2A NT5C2 NUAK1 PPP6R2 RAB5A THSD4 MEGF9 RAB3GAP2 AGO2 DENND1B KATNBL1 FGB PHLPP1 YAF2
NRP1 CKAP5 PKN1 RBM47 PPCDC TRERF1 DNAAF9 MUC5B RPL30 LSM14A SND1 CEP290 AZIN1 CCDC12 DOCK8 NPM1 LUC7L3 CRIM1 MAVS ENSA GTF2IRD1 SLC25A43 LTBP1 RPS18 EIF4G2
ZC3H3 FRMD3 CDS2 RFX7 EIF3A MYO1D SFTPA2 TMOD3 CEP95 AQR SEPTIN6 AHNAK2 HNRNPA3 NDUFS1 KATNIP SUCLA2 NEO1 PLCB1 ANK3 CPLANE1 CAB39 ITSN2 KIF13B LPGAT1 SLC25A13
GOLGB1 POU2F1 TUT4 TCP11L1 FLVCR1 SEC22A SEC11A ABCC4 NCAPG2 YWHAQ UBE2E1 EHBP1 CAMKMT KHDRBS1 EIF4G3 ERC2 RNF19A CEMIP2 DAPK1 MEGF8 PHIP ZZZ3 AKAP12 SQSTM1 RHPN2
BMPR2 DKK1 IKBKB LARP4B MAP3K2 SMARCA2 PTP4A2 NEK9 CREM GALNT15 CEP112 CASK ALDH3A1 PLEKHH2 NINL HSP90B1 KAT6B NSMCE2 RPL29 XPNPEP3 DOCK5 RPL7A EVA1C CHD8 FANCC
PAN3 IGFBP4 IBTK APLP2 JARID2 YY1 VCAN MDM2 C2CD3 CACNA2D1 CUX1 SAE1 UBAP2 RPS16 PSEN1 FNDC3A SHANK2 EP300 RPGR NDE1 GLIS3 FAF1 LRP10 GPATCH8 MED13L
ENOSF1 CP SLC7A5 ATRN MGST1 GNS DENR FKBP5 ZNF518A PPFIA1 CDC42BPB CDK13 TMED10 ABI1 PDGFD TFDP2 RERE ABHD18 TNRC18 LUC7L HNRNPC PIKFYVE ATXN3 RAB7A TFG
ABCC3 PGRMC2 FGFR1 MCU PAPSS2 PEX14 EPC1 NGLY1 TKT RBMX GPR135 APP BSG EXOC2 BCL11B PATJ SMAD5 XRCC5 SLC12A2 NUP98 BMPR1B BCAS3 RPS21 KLHDC4 ANAPC16
NCOR2 KIF13A PCDH9 SMOC1 RPS2 RIN2 PARD3B AOPEP MBTD1 ADCY9 WRN IGSF1 PTP4A1 SCAF1 PDE10A SEPTIN9 DYNC1H1 METTL16 COL18A1 POLR1A RAI14 UBE2R2 WWC2 SRGAP1 FAM107B
SPRED2 KPNA6 MAPKAP1 TFPI RPL8 CDC123 RBPMS PPP1R21 CLU TMBIM6 DNAJB6 TRPC4AP WDFY2 GPCPD1 PDE8A SEZ6L2 NUFIP2 CNKSR3 IARS1 GATAD2B TMEM192 FAM222B RC3H2 PTPRA COP1
TMCC1 GRAMD1A SMAD2 MAP3K14 MORF4L1 TLK2 CTBP2 EXT1 RPL28 ARFGEF1 KANSL1 RPS7 ZBTB38 DUSP16 ITGB1 MAP2K4 ZDHHC17 UBE2V2 ANO10 MAST4 TBL1XR1 PECR SPNS1 PUS7 FLOT1
ATAD2B ENO1 ITSN1 ANXA4 RPL3 NUP88 AKAP9 XPO1 KYNU MYO9A MAP4K4 CA12 FIGN CORIN UBN1 PTBP3 SIPA1L3 UBR1 WDR33 PDPR RPLP2 GNAS HECTD4 CTIF WDR70

Gene set: A549 CURCUMIN 10NM 24H
